Fostamatinib (disodium hexahydrate)_HS-578T
Homo sapiens, Harmonizome dataset Tahoe Therapeutics Tahoe 100M Perturbation Atlas

Fostamatinib (disodium hexahydrate) perturbation in HS-578T cell line (Tahoe Therapeutics)

Set type: drug perturbation
Association: gene-drug perturbation associations by differential expression of gene following drug perturbation
Measurement: gene expression by RNA-seq

Increased expression (100):
- COL6A3 (collagen type VI alpha 3 chain)
- ATP13A3 (ATPase 13A3)
- ITGA2 (integrin subunit alpha 2)
- TRIO (trio Rho guanine nucleotide exchange factor)
- SMAD3 (SMAD family member 3)
- KLF7 (KLF transcription factor 7)
- WWTR1 (WW domain containing transcription regulator 1)
- ELL2 (elongation factor for RNA polymerase II 2)
- ZNF292 (zinc finger protein 292)
- KMT2E (lysine methyltransferase 2E (inactive))
- PDE10A (phosphodiesterase 10A)
- ARRDC3 (arrestin domain containing 3)
- SERPINE1 (serpin family E member 1)
- UBA6 (ubiquitin like modifier activating enzyme 6)
- UBR5 (ubiquitin protein ligase E3 component n-recognin 5)
- AKT3 (AKT serine/threonine kinase 3)
- PRELID2 (PRELI domain containing 2)
- TNIP1 (TNFAIP3 interacting protein 1)
- RICTOR (RPTOR independent companion of MTOR complex 2)
- RASA2 (RAS p21 protein activator 2)
- GRB10 (growth factor receptor bound protein 10)
- SPOCK1 (SPARC (osteonectin), cwcv and kazal like domains proteoglycan 1)
- PPFIBP1 (PPFIB scaffold protein 1)
- ANTXR2 (ANTXR cell adhesion molecule 2)
- PPP2R2A (protein phosphatase 2 regulatory subunit Balpha)
- DPYSL3 (dihydropyrimidinase like 3)
- NR3C1 (nuclear receptor subfamily 3 group C member 1)
- CD44 (CD44 molecule (IN blood group))
- ADAM17 (ADAM metallopeptidase domain 17)
- VEGFC (vascular endothelial growth factor C)
- ERRFI1 (ERBB receptor feedback inhibitor 1)
- TMEM165 (transmembrane protein 165)
- PARP8 (poly(ADP-ribose) polymerase family member 8)
- ARHGAP29 (Rho GTPase activating protein 29)
- ESYT2 (extended synaptotagmin 2)
- AXL (AXL receptor tyrosine kinase)
- KDM7A (lysine demethylase 7A)
- GOLGA4 (golgin A4)
- RUNX1 (RUNX family transcription factor 1)
- TIMP3 (TIMP metallopeptidase inhibitor 3)
- CAMTA1 (calmodulin binding transcription activator 1)
- RNF145 (ring finger protein 145)
- SBF2 (SET binding factor 2)
- STAT1 (signal transducer and activator of transcription 1)
- MSN (moesin)
- MAP4K4 (mitogen-activated protein kinase kinase kinase kinase 4)
- YWHAQ (tyrosine 3-monooxygenase/tryptophan 5-monooxygenase activation protein theta)
- FOSL1 (FOS like 1, AP-1 transcription factor subunit)
- RNF24 (ring finger protein 24)
- SPAG9 (sperm associated antigen 9)
- TMEM39A (transmembrane protein 39A)
- ZNF148 (zinc finger protein 148)
- MYH9 (myosin heavy chain 9)
- PLAUR (plasminogen activator, urokinase receptor)
- PTBP2 (polypyrimidine tract binding protein 2)
- PTK2 (protein tyrosine kinase 2)
- TSC22D2 (TSC22 domain family member 2)
- TNFRSF10B (TNF receptor superfamily member 10b)
- TFG (trafficking from ER to golgi regulator)
- SHB (SH2 domain containing adaptor protein B)
- SLC6A6 (solute carrier family 6 member 6)
- SKIC3 (SKI3 subunit of superkiller complex)
- FAR1 (fatty acyl-CoA reductase 1)
- TRAM2 (translocation associated membrane protein 2)
- HAS2 (hyaluronan synthase 2)
- PLOD2 (procollagen-lysine,2-oxoglutarate 5-dioxygenase 2)
- USP3 (ubiquitin specific peptidase 3)
- H1-4 (H1.4 linker histone, cluster member)
- DLG1 (discs large MAGUK scaffold protein 1)
- PSME4 (proteasome activator subunit 4)
- MIER1 (MIER1 transcriptional regulator)
- USP24 (ubiquitin specific peptidase 24)
- RPL3 (ribosomal protein L3)
- MAP1B (microtubule associated protein 1B)
- LRRC8C (leucine rich repeat containing 8 VRAC subunit C)
- SQLE (squalene epoxidase)
- FAM13A (family with sequence similarity 13 member A)
- FMNL2 (formin like 2)
- CCNL1 (cyclin L1)
- ADAM9 (ADAM metallopeptidase domain 9)
- FXR1 (FMR1 autosomal homolog 1)
- HELZ (helicase with zinc finger)
- YEATS2 (YEATS domain containing 2)
- SLC20A1 (solute carrier family 20 member 1)
- PHC3 (polyhomeotic homolog 3)
- P4HA1 (prolyl 4-hydroxylase subunit alpha 1)
- PDE8A (phosphodiesterase 8A)
- ATP2C1 (ATPase secretory pathway Ca2+ transporting 1)
- AFAP1 (actin filament associated protein 1)
- RAB8B (RAB8B, member RAS oncogene family)
- SNX4 (sorting nexin 4)
- ANKH (ANKH inorganic pyrophosphate transport regulator)
- BCLAF1 (BCL2 associated transcription factor 1)
- SUCO (SUN domain containing ossification factor)
- NOTCH2 (notch receptor 2)
- ECPAS (Ecm29 proteasome adaptor and scaffold)
- NFE2L1 (NFE2 like bZIP transcription factor 1)
- GRID1 (glutamate ionotropic receptor delta type subunit 1)
- NAV2 (neuron navigator 2)
- RELCH (RAB11 binding and LisH domain, coiled-coil and HEAT repeat containing)

Decreased expression (100):
VIM, HSPA5, IGFBP3, GAPDH, HSP90B1, COL1A1, TMSB10, IER3, SPARC, RPL35A, COL1A2, FTL, CDH13, RPS8, PTMA, HLA-B, TPT1, FN1, MT2A, NDRG1, TPM4, ENO1, RPS6, CXCL8, EXT1,
CALR, SLC39A14, FBN1, ACTG1, TGFBI, NKAIN3, RPL11, TMEM158, S100A9, RPL23, MTDH, RPLP1, EIF1, RPS13, RPL37A, LGALS1, RRBP1, RPL34, RPS25, CAVIN1, RPL28, RPS24, RPLP2, RPL31, RPL37,
ANKHD1, RPL26, UBC, COL6A1, LOX, RPS20, LDHA, GOLGB1, RPS3, HM13, EEF1D, RPS14, CALU, F3, CADM1, UQCRB, CANX, P4HA2, KPNB1, VDAC1, GNB1, COL3A1, EGR1, RPS19, RPL30,
ALCAM, RPS5, RPL8, RABGEF1, SQSTM1, SLC38A2, GNAS, YWHAB, RPL9, PKM, COL6A2, ENO2, S100A10, RACK1, ADM, SPDYA, RPS27A, RPL38, RPL5, RPS21, VCL, RPS11, RPL36, RPS29, SEC61G
